Organism: Homo sapiens
Source: Harmonizome dataset CMAP Signatures of Differentially Expressed Genes for Small Molecules
Set type: small molecule perturbation
Association: gene-small molecule associations by differential expression of gene following small molecule perturbation
Measurement: gene expression by microarray

Increased expression (99):
ZNF154, KCNJ5, LZTS3, TNFRSF25, CD247, GTPBP10, PARP3, COL4A3, GK, SGK2, EN2, CACNG1, CYP2A7, GOLGA6A, TTPA, TPSG1, FPR1, C19orf73, PRKCI, TDRD12, FBXO9, NPY, PDAP1, RND1, UCP3,
CDK18, PRKG2, NEDD4L, CMKLR2, FKRP, PPP2CB, GYG2, CLEC2D, DLGAP1, C4BPA, TRIO, CPB2, ACSL5, NEIL1, MRTFA, SLC9A8, TTLL3, CCNP, BCAT1, BUB1, C1orf54, ARSL, CDON, CYP1B1, TRABD,
PIP5K1A, TRAPPC9, LYZL6, CLBA1, CLTC, CR1, SKIL, NTF3, RNF126P1, FOSL2, TMCC2, TAP2, NPFF, PDE10A, FGF22, DGAT1, MYL10, WNT10B, FLCN, CDHR2, MAPK7, COL4A2, MYF5, SERPINA1, PML,
MON2, ZNF137P, KIAA1654, MAPRE2, SPX, MAOA, ASIC4, NOL12, RGS12, PER1, PSG4, DAPK2, ELL2, TMEM259, BLTP1, NEUROD4, GTPBP1, NUDCD3, THAP3, ALK, HS3ST2, SLC12A4, CELA3B, CFAP45

Decreased expression (99):
ACKR5, ADAMTS5, ADAP2, APOBEC2, APOBEC3C, ARID3B, ASPHD1, ATG10, BEGAIN, C11orf21, C5AR1, CAPN5, CEND1, CFAP70, CGA, CHRNG, CLCN6, CPA4, CRIP1, CRY2, CSF1R, CYP2B7P, DAO, DCAF13, DHRS3,
DOK2, ETV7, FGD1, FGL1, FOXF2, FRMD1, GABRB2, GEM, H4C1, HDAC5, HOXB2, IBSP, IHH, KIF13B, KLHL25, KRT9, LHX1, LIME1, LOC100286895, MAPKBP1, MATN3, MMP17, MTHFD2L, MYOZ3, NECTIN2,
NPTX2, NUPR1, OR2B6, OVOL1, PDHA2, PIK3R5, PIM2, PLA2G2A, PLA2G3, PLCB3, PLCD1, PLEKHA6, PLEKHG6, PRKAA2, PRKCE, PRSS53, PTDSS2, RELB, SEMA7A, SENP7, SERPINF1, SKI, SLC12A8, SLC26A2, SLC27A6,
SLC2A8, SLC43A1, SLC7A7, SLCO2A1, SPON2, SPRR1B, STAG3, TGFBR3, THNSL2, TLR2, TM7SF3, TMEM209, TMPRSS4, TNFRSF8, TRPM2, TTC33, UNC119, UPP1, VAX2, ZDHHC14, ZNF41, ZNF573, ZNF696, ZSCAN2

Gene list: foliosidine-3636
